Norepinephrine (hydrochloride)_SW480
Homo sapiens, Harmonizome dataset Tahoe Therapeutics Tahoe 100M Perturbation Atlas

Norepinephrine (hydrochloride) perturbation in SW480 cell line (Tahoe Therapeutics)

Set type: drug perturbation
Association: gene-drug perturbation associations by differential expression of gene following drug perturbation
Measurement: gene expression by RNA-seq

Increased expression (100):
NKD1 VCL HNRNPA2B1 NFAT5 NAV2 WWOX SYT1 EZR INTS6 LMO7 DCBLD2 IMMP2L TNS3 CDK6 SMURF2 DST SMAD3 SPATA13 AHNAK ASPH ITPRID2 MSI2 LDHA CDH13 TEAD1
PRKDC PDE4D HSP90AA1 NPM1 RAD51B TRIO CTNNA1 SMYD3 FRMD5 ROCK2 EXOC4 MACF1 YAP1 TBL1XR1 HDAC4 PDLIM5 ASAP1 ACTN1 EIF4G3 GMDS AGAP1 EIF4G2 LRMDA TMEM163 SPTBN1
FYN ANXA2 DDX5 RCOR1 IGF2BP2 KLF12 ZSWIM6 CHST11 USP9X NAB1 SLC2A3 ITPR2 IPO7 DOCK5 COBL EHBP1 TBC1D8 PPFIBP1 ACTG1 IGF1R FAT1 RABGAP1L WNK1 ROBO1 CCND1
DLG1 SLC38A2 DIAPH2 PPP6R3 RERE ITGA6 SEPTIN9 FMNL2 SERINC5 SLC12A2 SPIDR APP MAN1A1 ARID1B LPP SPTAN1 HNRNPU DYNC1H1 BICD1 DOCK9 MYO1D GPHN G3BP1 RAB10 ADGRL2

Decreased expression (100):
- RPS6 (ribosomal protein S6)
- GAPDH (glyceraldehyde-3-phosphate dehydrogenase)
- RPL35A (ribosomal protein L35a)
- TMSB10 (thymosin beta 10)
- RPS19 (ribosomal protein S19)
- ROBO2 (roundabout guidance receptor 2)
- RPL23 (ribosomal protein L23)
- RPLP1 (ribosomal protein lateral stalk subunit P1)
- RPLP2 (ribosomal protein lateral stalk subunit P2)
- HMGA1 (high mobility group AT-hook 1)
- RPS21 (ribosomal protein S21)
- MT2A (metallothionein 2A)
- PHLDA1 (pleckstrin homology like domain family A member 1)
- RPS12 (ribosomal protein S12)
- RPL37A (ribosomal protein L37a)
- RPS13 (ribosomal protein S13)
- RPL26 (ribosomal protein L26)
- SERPINE1 (serpin family E member 1)
- P4HB (prolyl 4-hydroxylase subunit beta)
- ESYT2 (extended synaptotagmin 2)
- FTL (ferritin light chain)
- EEF2 (eukaryotic translation elongation factor 2)
- ZNF292 (zinc finger protein 292)
- EGR1 (early growth response 1)
- RPS3 (ribosomal protein S3)
- RPL35 (ribosomal protein L35)
- RPS14 (ribosomal protein S14)
- GOLGA4 (golgin A4)
- RPS27 (ribosomal protein S27)
- PTMA (prothymosin alpha)
- RPL31 (ribosomal protein L31)
- RPS17 (ribosomal protein S17)
- NDRG1 (N-myc downstream regulated 1)
- RPL12 (ribosomal protein L12)
- CD46 (CD46 molecule)
- RPL36 (ribosomal protein L36)
- EEF1G (eukaryotic translation elongation factor 1 gamma)
- RPS8 (ribosomal protein S8)
- RPS2 (ribosomal protein S2)
- ITGB4 (integrin subunit beta 4)
- POLR2A (RNA polymerase II subunit A)
- GBE1 (1,4-alpha-glucan branching enzyme 1)
- RPL28 (ribosomal protein L28)
- PFN1 (profilin 1)
- WDFY2 (WD repeat and FYVE domain containing 2)
- RPL18 (ribosomal protein L18)
- RPL34 (ribosomal protein L34)
- RPL36A (ribosomal protein L36a)
- FTH1 (ferritin heavy chain 1)
- RPL11 (ribosomal protein L11)
- RPS25 (ribosomal protein S25)
- RPS29 (ribosomal protein S29)
- AVL9 (AVL9 cell migration associated)
- AKAP9 (A-kinase anchoring protein 9)
- RPL9 (ribosomal protein L9)
- BHLHE40 (basic helix-loop-helix family member e40)
- RPS23 (ribosomal protein S23)
- BAZ2A (bromodomain adjacent to zinc finger domain 2A)
- MON2 (MON2 regulator of endosome-to-Golgi trafficking)
- RASSF6 (Ras association domain family member 6)
- LOC112694756 (uncharaterized LOC112694756)
- ABHD2 (abhydrolase domain containing 2, acylglycerol lipase)
- UBA6 (ubiquitin like modifier activating enzyme 6)
- COPA (coat protein complex I subunit alpha)
- LENG8 (leukocyte receptor cluster member 8)
- AKAP12 (A-kinase anchoring protein 12)
- ACBD3 (acyl-CoA binding domain containing 3)
- MSN (moesin)
- FKBP9 (FKBP prolyl isomerase 9)
- RPL21 (ribosomal protein L21)
- RPL37 (ribosomal protein L37)
- TXNIP (thioredoxin interacting protein)
- PDIA3 (protein disulfide isomerase family A member 3)
- RBPJ (recombination signal binding protein for immunoglobulin kappa J region)
- RPL8 (ribosomal protein L8)
- ERO1A (endoplasmic reticulum oxidoreductase 1 alpha)
- GARS1 (glycyl-tRNA synthetase 1)
- CIRSR (corepressor of RBPJ and splicing regulator)
- FOSL1 (FOS like 1, AP-1 transcription factor subunit)
- SRP54 (signal recognition particle 54)
- LGALS1 (galectin 1)
- MXD1 (MAX dimerization protein 1)
- CDK19 (cyclin dependent kinase 19)
- GORASP2 (golgi reassembly stacking protein 2)
- PGM3 (phosphoglucomutase 3)
- RPS15 (ribosomal protein S15)
- NSMF (NMDA receptor synaptonuclear signaling and neuronal migration factor)
- TMEM39A (transmembrane protein 39A)
- PLAG1 (PLAG1 zinc finger)
- PKM (pyruvate kinase M1/2)
- RBCK1 (RANBP2-type and C3HC4-type zinc finger containing 1)
- TMF1 (TATA element modulatory factor 1)
- LAMA5 (laminin subunit alpha 5)
- SREK1 (splicing regulatory glutamic acid and lysine rich protein 1)
- RLIM (ring finger protein, LIM domain interacting)
- ARF4 (ARF GTPase 4)
- RPS5 (ribosomal protein S5)
- S100A9 (S100 calcium binding protein A9)
- WASF2 (WASP family member 2)
- ETNK1 (ethanolamine kinase 1)
